Gene set: Carbamazepine_SNU-1
Species: Homo sapiens
Database: Harmonizome dataset Tahoe Therapeutics Tahoe 100M Perturbation Atlas
Description: Carbamazepine perturbation in SNU-1 cell line (Tahoe Therapeutics)
Set type: drug perturbation
Association: gene-drug perturbation associations by differential expression of gene following drug perturbation
Measurement: gene expression by RNA-seq

Increased expression (100):
TMSB4X, SCD, PABPC1, HSP90AB1, EEF2, PDE4B, GNPDA1, VCL, PPP1R15A, BMP10, HSP90B1, HNRNPU, EIF4A2, AHNAK, HDLBP, LDHA, APP, PTMA, SPTAN1, HNRNPA1, PGK1, MKI67, BNIP3L, LPP, KDM3A,
HNRNPK, EGLN1, MINDY2, EZR, CALM2, CPED1, MYOF, PICALM, TOP2A, ANXA1, CENPF, GCNT1, HJURP, NFAT5, CALR, LOC112694756, SPTBN1, HSPA8, ENO1, EEF1A1, SLC38A2, CEP250, NPM1, ARHGEF10, ENTPD6,
RPL7, PPP3CA, HUWE1, APLP2, FNBP4, ERO1A, ARGLU1, FBLN2, TAC4, TPI1, NAV2, CKAP5, DYNC1H1, PLK2, SEC31A, ITGB1, CRIM1, ADAM10, OGA, IQGAP1, AGAP1, SET, CCND1, AMOTL2, FLNB,
XPO1, TPX2, HSPA9, PHF3, DSCAM, SQSTM1, ZMYM2, UBC, PPP6R3, YWHAE, ADAM9, KDM4B, TMF1, KIF5B, GOLGA3, CAMTA1, RSL1D1, SLC5A3, EIF4A1, ANKRD11, ERBIN, GYS1, GOLGA2, P4HA1, RAD21

Decreased expression (100):
GAPDH RPS6 RPS8 RPL35A RPLP1 RPS19 S100A6 RPS12 RPL23 RPL34 PFN1 RPL9 RPL26 ENOX1 ACTG1 RPL36 RPL37A RBMS3 RPL31 POTEF RPLP2 PDE4D COG5 PKM EIF5B
RPS16 RTN4 RPL28 RACK1 TSC22D1 ARB2A GPHN RBM25 CCNL1 DPYD RPL17-C18orf32 RPL12 RPL35 DHX9 PNPT1 PTBP2 SESN2 S100A10 RPS3 NAMPT TAX1BP1 UGCG PPM1L TFG IMMP2L
RPL30 RPL27 CTNNA1 BRWD1 QKI RAB3GAP1 MAP3K14 MATR3 AP3B1 RPS14 RPL11 LDHB RPS21 SGMS1 NUP58 KCMF1 NUCKS1 PIAS1 ZNF207 PACS1 SF1 SSBP2 UQCRB SREK1IP1 EIF2S2
RPL5 UBE2D3 S100A4 NUP153 DDAH1 RPS5 CD55 ARL15 ZNF644 CDC42BPA UBE2K LAMTOR5 STAU2 PPP3R1 ATP13A3 ADNP UBE2E1 TTC3 WDPCP TAF1D TAF1B MDM2 ITFG1 CHD1 SPRY1
